Organism: Homo sapiens
Source: Harmonizome dataset Tahoe Therapeutics Tahoe 100M Perturbation Atlas
Set type: drug perturbation
Association: gene-drug perturbation associations by differential expression of gene following drug perturbation
Measurement: gene expression by RNA-seq

Increased expression (100):
RPL19, RPL23, VMP1, NCOA3, RPS6, VCP, HSPA8, RPS3, RPL37A, HNRNPA2B1, RPS2, HSPA5, ANKRD11, NPM1, TPM3, MT2A, HNRNPH1, FGB, FNDC3A, HSP90AB1, NTN4, MCL1, RPS8, MYH9, BZW1,
DNAJC5, GOLGB1, HNRNPU, SMYD3, EEF1A1, RPL37, YBX1, RPS12, RPS6KB1, PDLIM5, AHNAK, VEGFA, EXT1, CDK12, PPP1R15A, PRRC2C, FXR1, DSPP, AKAP12, KIF5B, INTS6, EEF1G, PPP6R3, APP, RPL12,
SPTAN1, IFI6, ATP2B1, RPL34, CENPF, EIF4A2, NRIP1, STIP1, NEDD4L, PNN, CEMIP, HSPA9, MACF1, ITGA2, YWHAE, RICTOR, ADARB1, DUSP16, RPS19, TRA2B, RPL26, KMT2E, ACIN1, ANKRD36C, MED13L,
ZSWIM6, EIF3A, HSP90B1, CHD8, RPS27A, SFPQ, FNBP1L, SAMD4A, SLK, NFE2L1, OGA, PRPF40A, USP15, LUC7L3, HIVEP2, NFAT5, RPL13A, RBM39, SYTL2, USP47, KTN1, RPL36, LPP, RPL3, UBR5

Decreased expression (100):
- ZMYND8 (zinc finger MYND-type containing 8)
- HMGCS1 (3-hydroxy-3-methylglutaryl-CoA synthase 1)
- TMEM123 (transmembrane protein 123)
- ACACA (acetyl-CoA carboxylase alpha)
- LASP1 (LIM and SH3 protein 1)
- ACSS2 (acyl-CoA synthetase short chain family member 2)
- SCD (stearoyl-CoA desaturase)
- RARRES1 (retinoic acid receptor responder 1)
- CALM1 (calmodulin 1)
- ZFP36L1 (ZFP36 like 1 zinc finger CCCH-type)
- MLLT6 (MLLT6, PHD finger containing)
- CCND1 (cyclin D1)
- MUC6 (mucin 6, oligomeric mucus/gel-forming (gene/pseudogene))
- IGFBP5 (insulin like growth factor binding protein 5)
- PBX1 (PBX homeobox 1)
- SERPINA3 (serpin family A member 3)
- ERO1A (endoplasmic reticulum oxidoreductase 1 alpha)
- GAPDH (glyceraldehyde-3-phosphate dehydrogenase)
- SHANK2 (SH3 and multiple ankyrin repeat domains 2)
- RAB7A (RAB7A, member RAS oncogene family)
- ACTG1 (actin gamma 1)
- FTH1 (ferritin heavy chain 1)
- LDHA (lactate dehydrogenase A)
- CCNI (cyclin I)
- FASN (fatty acid synthase)
- NAALADL2 (N-acetylated alpha-linked acidic dipeptidase like 2)
- VDAC1 (voltage dependent anion channel 1)
- TUBA1B (tubulin alpha 1b)
- YWHAB (tyrosine 3-monooxygenase/tryptophan 5-monooxygenase activation protein beta)
- SLC38A1 (solute carrier family 38 member 1)
- CEP250 (centrosomal protein 250)
- ZNF652 (zinc finger protein 652)
- POTEF (POTE ankyrin domain family member F)
- PTMA (prothymosin alpha)
- TMEM165 (transmembrane protein 165)
- ITCH (itchy E3 ubiquitin protein ligase)
- KMT2C (lysine methyltransferase 2C)
- TBL1XR1 (TBL1X/Y related 1)
- GMDS (GDP-mannose 4,6-dehydratase)
- CATSPERB (catsper channel auxiliary subunit beta)
- SRRM2 (serine/arginine repetitive matrix 2)
- CD164 (CD164 molecule)
- RPLP0 (ribosomal protein lateral stalk subunit P0)
- RAB27B (RAB27B, member RAS oncogene family)
- INPP4B (inositol polyphosphate-4-phosphatase type II B)
- FADS2 (fatty acid desaturase 2)
- DHRSX (dehydrogenase/reductase X-linked)
- DENND1A (DENN domain containing 1A)
- ABCC3 (ATP binding cassette subfamily C member 3)
- GGNBP2 (gametogenetin binding protein 2)
- TPM4 (tropomyosin 4)
- COX8A (cytochrome c oxidase subunit 8A)
- MGP (matrix Gla protein)
- KRT19 (keratin 19)
- LMAN1 (lectin, mannose binding 1)
- SREBF2 (sterol regulatory element binding transcription factor 2)
- BCAS1 (brain enriched myelin associated protein 1)
- DNAH14 (dynein axonemal heavy chain 14)
- NCOA6 (nuclear receptor coactivator 6)
- PERP (p53 apoptosis effector related to PMP22)
- LOC112694756 (uncharaterized LOC112694756)
- PPDPF (pancreatic progenitor cell differentiation and proliferation factor)
- ZBTB20 (zinc finger and BTB domain containing 20)
- TUBB (tubulin beta class I)
- TMBIM6 (transmembrane BAX inhibitor motif containing 6)
- CLMN (calmin)
- SOX4 (SRY-box transcription factor 4)
- CEACAM6 (CEA cell adhesion molecule 6)
- AGAP1 (ArfGAP with GTPase domain, ankyrin repeat and PH domain 1)
- PABPC1 (poly(A) binding protein cytoplasmic 1)
- SPTSSA (serine palmitoyltransferase small subunit A)
- TRPS1 (transcriptional repressor GATA binding 1)
- WDR45B (WD repeat domain 45B)
- SLC25A36 (solute carrier family 25 member 36)
- CD24 (CD24 molecule)
- PCBP2 (poly(rC) binding protein 2)
- DENND1B (DENN domain containing 1B)
- TMSB4X (thymosin beta 4 X-linked)
- FDPS (farnesyl diphosphate synthase)
- MDK (midkine)
- SMC4 (structural maintenance of chromosomes 4)
- IL1RAPL2 (interleukin 1 receptor accessory protein like 2)
- ARF1 (ARF GTPase 1)
- LY6E (lymphocyte antigen 6 family member E)
- ESYT2 (extended synaptotagmin 2)
- GSE1 (Gse1 coiled-coil protein)
- HSPD1 (heat shock protein family D (Hsp60) member 1)
- BBX (BBX high mobility group box domain containing)
- NAPG (NSF attachment protein gamma)
- KPNB1 (karyopherin subunit beta 1)
- SPDYA (speedy/RINGO cell cycle regulator family member A)
- ATP5F1B (ATP synthase F1 subunit beta)
- PSMB3 (proteasome 20S subunit beta 3)
- TOB1 (transducer of ERBB2, 1)
- NCOA7 (nuclear receptor coactivator 7)
- ENO1 (enolase 1)
- TMEM135 (transmembrane protein 135)
- LARGE1 (LARGE xylosyl- and glucuronyltransferase 1)
- TPCN1 (two pore segment channel 1)
- WASF2 (WASP family member 2)

Set: Pasireotide (acetate)_BT-474
Pasireotide (acetate) perturbation in BT-474 cell line (Tahoe Therapeutics)
